# Genes Down-Regulated In Htt-N171-82Q Changed Genes In Rat Striatal Neurons GSE1918

Organism: Mus musculus
Source: Enrichr library HDSigDB Mouse 2021
Set type: gene signatures collected for Huntington's disease research
Resource: https://www.hdinhd.org/

Genes (325):
Abcg1 Acat1 Ackr3 Actn2 Actr2 Adarb1 Ago2 Akap5 Akap7 Alcam Amigo2 Ank3 Apba2 App Arhgef9 Arid4a Arpp21 Asic2 Asph Atp1b1 Atp2a2 Atp2b1 Atp2b2 Atrnl1 Atxn7l3b
Baiap2 Bambi Basp1 Bcr Brinp1 Bzw2 C1qtnf4 Cacnb2 Cadps Cadps2 Camk2a Camk2b Camk2g Camkmt Camkv Cartpt Cbarp Ccn2 Ccni Cd200 Cd47 Cd9 Cdc42se2 Cdh13 Cdh2
Cdk19 Cdo1 Cds1 Celf4 Cerk Chn1 Cited2 Cldn11 Cnksr2 Cnr1 Col4a1 Cort Cox6a2 Cplx1 Cpxm1 Cracdl Crtac1 Cxxc5 Dclk1 Ddah1 Ddn Ddx6 Desi2 Dgkz Dlgap1
Dock9 Dpy19l1 Drd1 Dusp1 Egr1 Eif5 Elmod1 Enc1 Eno2 Epha4 Ets2 Fam114a1 Fam20c Fhl2 Fndc1 Fndc3b Foxp1 Gabra5 Gad1 Gad2 Gas6 Gas7 Gda Gdf10 Gjb2
Glcci1 Glra2 Gnao1 Gng7 Got1 Gpatch8 Gpr155 Gpr6 Gpr88 Gria2 Gria3 Grm3 Grp Gsk3b Gucy1a1 Gucy1b1 Herc1 Hip1 Hrh3 Hs3st1 Hs3st2 Htr2c Igf1 Igsf1 Ina
Inpp4b Insig1 Iqsec1 Itpr1 Ivns1abp Kcna1 Kcnc1 Kcnc2 Kcnd2 Kcnd3 Kcnip2 Kcnj4 Kcns3 Klhl13 Kmt2e Kras Lamb1 Limch1 Lingo1 Lingo2 Lmo4 Lmo7 Lnx1 Lpl Lratd1
Lzts1 Magi3 Maob Mapk10 Mat2b Matk Mbp Mef2c Meis2 Mgll Mmd Mtfp1 Mthfd1l Myh10 Myo5a Myo5b Myt1l Ncald Necab2 Nedd4 Nefl Negr1 Nell1 Neu2 Nexn
Nfat5 Nfia Nfib Nfix Ngef Nnat Nos1ap Nptx1 Npy Nr3c2 Nr4a3 Nrbp2 Nrgn Nrsn1 Nrxn1 Nrxn3 Nsf Nsg2 Ntm Ntng1 Ntrk2 Nudt4 Nxph1 Olfm1 Olfm3
Opcml Oxct1 Pacsin1 Papss2 Patj Pcdha10 Pcp4 Pcp4l1 Pde10a Pde2a Pde4b Pdpk1 Pdzrn3 Peli1 Penk Pgbd5 Pgm2l1 Pip4k2a Pitpnm2 Plagl1 Plcb1 Plcl1 Plcxd3 Plk2 Plxnc1
Pmepa1 Pmvk Pnoc Ppm1l Ppp1r1b Ppp3ca Prkar2b Prkcb Prkce Prss23 Pthlh Ptma Ptpn5 Ptprd Ptprf Pvalb Rab14 Rab15 Rab3b Rapgef5 Raph1 Rasd1 Rasd2 Rasgrf1 Rasl11b
Rbfox3 Rcan2 Reln Rgs2 Rgs4 Rtn4rl1 Ryr2 Ryr3 Scn1a Scn3a Scn3b Sema6d Septin6 Serpini1 Sf3b1 Sfxn5 Sgk1 Sh3kbp1 Sipa1l1 Ski Sla Slc12a5 Slc1a1 Slc24a2 Slc24a3
Slc25a22 Slc39a10 Slco1c1 Smarca4 Snca Sorcs2 Sorcs3 Sparc Sphkap Spock2 Sptbn1 Srpk2 Sst Sstr1 Stk32c Stmn1 Stmn4 Sv2a Sv2b Syn2 Syndig1 Synj1 Synpr Sytl2 Tcap
Tcf4 Thra Tle2 Tmeff1 Tmod2 Tnik Tpbg Trib2 Trio Trpc3 Trpc4 Tspan5 Ttc7b Ttr Usp2 Veph1 Vezf1 Vgf Vldlr Vsnl1 Wdfy1 Wipf3 Ypel4 Ywhah Zfp91

Study: GSE1918
